valproic acid-994
Homo sapiens, Harmonizome dataset CMAP Signatures of Differentially Expressed Genes for Small Molecules

Set type: small molecule perturbation
Association: gene-small molecule associations by differential expression of gene following small molecule perturbation
Measurement: gene expression by microarray

Increased expression (99):
ACVR1B AGFG1 AKAP12 ALPK1 APP ARMCX2 ARRB1 ASPHD1 BABAM2 BTBD7 BTN2A2 C1orf56 CARF CCDC28B CCDC9 CDC25C CDK13 CEP97 CLGN DBN1 DSC2 DYNC1LI2 EFNB3 FAM184A FHL1
FOXN3 FRMD1 FSCN1 GK GOLGA8B GPR153 GRK5 GSAP GSDMB GTF2F1 HEG1 HERC3 HLA-F HMGCS1 ITGB5 KCNH2 KCNS3 KCTD2 KIF5C KYAT1 LCMT2 LDB1 LHX6 LMAN1 LPP
LZTR1 MAP4K5 MTAP MTCP1 MTSS1 NDRG2 NF2 PDE4A PDE8B PEX26 PIN4 PLCB1 PLK4 PMS2P2 PTCH1 PTPN12 RAB29 RAB8B RALGPS1 RNF170 RPL13P5 RTN2 S100A8 SAMD9 SCAI
SFTPB SFXN3 SIK3 SLC22A4 SNAPC3 SORT1 SOS2 SWAP70 TRIM21 TRIP11 TRPC1 TTC28 TTC33 UBXN1 ULBP2 USP27X VGF WAPL WDTC1 ZCCHC24 ZFP36L2 ZNF204P ZNF34 ZNF710

Decreased expression (98):
ABTB2, ACVR2B, AEN, ALDH1A3, ALKBH1, ANP32A-IT1, ARHGEF26, ASCC2, BAGE, CAD, CASZ1, CCNO, CLPB, CPTP, CRABP2, CRADD, CRYBG3, CSTA, CYP20A1, DDX6, DENND4A, DERL2, DHRS3, DHX35, DRC4,
DYNLT1, ERMAP, FAM174C, FAM30A, FOSL1, FOXC1, FTO, GCNT1, GLCE, GMEB1, GPR87, GTF2E1, GTF3C5, HEY2, HSD17B11, INPP5E, IRF7, KAT2A, LAMA3, LSM14B, MAP3K1, MAPK12, MBTPS2, MFSD11, MICAL1,
MKLN1, MTA2, MUM1, NAE1, NDE1, NHLRC2, NKAIN1, NME6, NOC2L, NRGN, OGDH, PARD6A, PCTP, PER3, PGP, PLEC, PMP22, PPAN, PPP4R3B, PPT2, PTTG3P, R3HCC1L, RAB33B, RABGGTA, RAD51AP1,
RFTN1, RRS1, SCAP, SEC24B, SLC9A1, SPIDR, TEX264, THNSL1, TMEM106B, TMEM132A, TNFSF13, TSNAX, TSPAN1, TWNK, WARS2, ZBTB39, ZFP30, ZNF282, ZNF552, ZNF767P, ZNF813, ZNF83, ZSCAN5A
